Organism: Homo sapiens
Source: Harmonizome dataset LINCS L1000 CMAP Chemical Perturbation Consensus Signatures
Set type: small molecule perturbation
Association: gene-small molecule associations by differential expression of gene following small molecule perturbation
Measurement: gene expression by L1000 assay

Increased expression (350):
ANXA9, PLEKHH3, CFHR5, TPRA1, TBX1, NPPC, C8G, MRPL41, MGMT, DOT1L, TFAP2A, LRRC3, DHODH, TLX3, GPR87, BAIAP2, OCM2, ANGPTL8, ALX4, GJA5, SYNGR4, FETUB, INSL6, CLDN11, PDE6H,
FRMPD1, AANAT, PRKACA, SEMA3C, PDC, TYMP, ITIH1, FGF3, TSSK2, ABCA12, PON1, HPR, CFH, PAGE1, CCDC134, ZGPAT, TREX2, NBR2, PEX2, ADAM11, RRP7A, NEUROG2, PPP2R3B, SPOCK3, GRID2,
ASGR2, GNMT, TLR6, C17orf75, POU3F3, GLP2R, ZNF343, ARFRP1, NUAK1, PRR15L, GAS8-AS1, SSTR1, DNAJC17, AGXT, SHH, ERVMER34-1, WNT3, PFKFB1, TFR2, FOXD2, FUT1, ELOVL6, RIMS1, TWIST1, PGPEP1,
F9, ASCL2, FGF18, PSMD5, ALOX12B, SBNO2, SMG9, LILRA1, LCN1, MLLT1, STXBP5L, FFAR2, TKFC, DSC1, TSN, NPBWR2, PRKCE, NEUROG3, ZNF391, AQP9, HSD17B1, AKR1D1, ST8SIA2, SPMAP2, H4C7,
ATXN7L1, EWSR1, STK10, LPA, TNFRSF4, DUSP21, PCSK6, IL17RC, S1PR5, ATXN3L, C4BPB, VTN, H2AC6, ATPAF2, SLC6A7, JPH3, HIRIP3, FGF8, COL9A1, NR1I3, CETN3, SOX18, MB, PANK2, ARTN,
CACNA1E, CCAR2, TSSK1B, PRR4, DCAF15, SLC4A10, AZGP1, SLC8A1, F10, TACO1, UPB1, ASCC3, EFNA2, PPP1R37, RNF32, AADAC, HAL, SLC38A4, NDOR1, HAO1, CYP4F11, ROR2, KRT84, YIPF3, HTR1A,
POU4F3, GNRH2, INHBB, ZNF440, OMP, PLXNB2, ZNF205-AS1, PCDHB8, PODXL2, TM4SF4, NAGK, HTR7, SCRT1, CFHR4, AMIGO2, THAP7, PMCH, G6PC3, GAS2, CHRNB4, CLSPN, THRB, DUS2, DLX4, NXPH3,
RFPL1, POPDC3, MYLK3, CBX8, TRABD, SERPINF2, TCP11L1, RAB11B, CUX2, KRT36, OR11A1, MYH13, FKBP8, DHX58, OR3A1, RDH16, DNAJC22, TEX12, ANG, ATP8B3, PRLH, HIF1AN, SLC25A42, CST5, CA6,
NADK, JPH2, CACNG4, H1-1, LHX2, PNPO, WNT4, EFCC1, KNG1, UBTF, WWP1, PPIL6, HMGCS2, PRM2, ASGR1, MMP19, MRPS18B, R3HDM4, ABO, TNNI2, PODNL1, GPLD1, HSPBAP1, COQ8B, VHL,
GCNT4, ELAC2, H2AC18, C8A, HOXD3, DNASE1L2, SLC25A21, TRMU, GRIN2D, ABCD1, ATP6V0B, ARSA, NOD2, EDC3, NCS1, APCS, STOML1, TRDN, ZNF701, ALOXE3, ALLC, CYP2D7, APOC3, C5AR2, GABRR1,
NMUR1, SIGLEC9, KRTAP9-9, ZNF785, SDC1, DMRT1, SCARB1, THBS1, CFP, SRY, PLEKHA6, PIDD1, PCIF1, KCNB2, SLC25A10, DAGLA, PTH, HOXC13, SEC14L3, F2, ARL15, MXD4, PLA2G2F, CCL1, ZNF79,
NKX3-1, PPCS, GUCY1B2, HIC1, NPFFR1, PLXNB3, LRTM1, ATRNL1, PTHLH, RNF25, TSSC4, CABP5, FAM186A, TNNT1, KRT35, PTPRU, RFNG, HGFAC, SH3GLB2, CBS, TUBA3D, TP53AIP1, GALK1, ZSCAN2, LPAL2,
FASN, LY6G6C, CPS1, SCN8A, CHMP6, LRRC49, PHLDA3, IL36RN, CCR3, ELOA2, PROC, SMARCB1, SUSD4, LAMB4, NECTIN1, NEK3, SYNPO2L, CRYBA2, CTSD, MPDU1, RS1, SLC7A4, SLC35F6, AARSD1, ZDHHC8BP,
DGKA, FGF20, TES, ATG3, IL17B, GNGT1, C8B, TEX264, PRICKLE3, OXCT2, HOXB8, HSPB3, FCN2, UFM1, MTTP, CBARP, OBP2A, EXOSC8, PPDPF, OARD1, WDR46, PMVK, CYP2C8, NEB, POPDC2

Decreased expression (162):
ALOX5AP, CD53, SPP1, EXTL2, FAM171A1, MAGED1, ARMCX1, MFHAS1, RIN2, USP24, HLA-DRB1, SYT11, AHCYL2, TPCN1, SLC25A36, CYBB, FBXO34, MNDA, CAPN7, NR3C2, ATP2B4, PTPRM, LTA4H, PAXBP1, BRINP2,
CTSG, MPP1, TRAF6, PIK3CG, ZNF85, CCL17, UCHL1, TUT4, ZNF43, PLEK, FZD4, DYRK2, ANKRD17, SATB1, PPP4R3A, PHC1, GLRB, TMEM135, LRP8, GCNT1, SALL1, MS4A6A, GRIA2, RAP2A, EXD2,
SATB2, LDHB, CD2, NDRG3, KIAA0586, YES1, NPC2, RAB9A, EFNB2, PAK3, CSF1, RPS28, GNG7, RPS19, SAMSN1, DPP6, CD74, HSF2, WAS, B3GNT2, JCAD, GMPR2, GCLM, GALNT12, DIP2C,
TMCC2, GSTM4, USO1, SSH1, SEC31B, RHOH, ARID4A, CEP43, ARHGEF6, STX3, SLAMF1, CHD7, PTER, BIN2, TASOR2, MAPK10, TNC, TRIM24, CREBZF, INPP4A, ZNF292, TSPOAP1, TNIK, DCAF13, PIP4K2A,
PLCH1, M6PR, DUOX2, DLAT, FLI1, ANKRD46, LCP2, ROR1, FAM117A, UBL3, RNASE6, TMEM43, GIMAP4, DYNLL1, KCNJ16, RAB20, PTPRC, STAU1, HCLS1, TSPYL4, CCL13, MAPRE1, CLDN10, MS4A4A, DENND5A,
MALT1, ACP6, NCAN, HERC1, RRAGD, FCER1G, SMAD7, IGBP1, TLN2, SOD1, ARHGAP17, SLCO2B1, EGLN1, NPAS3, DBF4, MGST3, KCNJ14, MLLT10, LDAF1, F13A1, MSANTD2, MAGEH1, NUP205, WRN, NMD3,
PTPN22, FGF1, DNAH7, MMP8, PRPSAP2, UPF3A, CLCA4, TMEM243, AKR1B1, DPY19L2P2, NPEPPS, A2M

Gene list: BRD-K18178356
